# ELP4

Organism: Homo sapiens
Source: Harmonizome dataset CM4AI KOLF21J CRISPRi Gene Perturbation Atlas
Set type: gene perturbation
Association: gene-gene perturbation associations by differential expression of gene A following perturbation of gene B
Measurement: gene expression by RNA-seq

elongator acetyltransferase complex subunit 4. This gene encodes a component of the six subunit elongator complex, a histone acetyltransferase complex that associates directly with RNA polymerase II during transcriptional elongation. The human gene can partially complement sensitivity phenotypes of yeast ELP4 deletion mutants. This gene has also been associated with Rolandic epilepsy. Alternative splicing results in multiple transcript variants. [provided by RefSeq, Dec 2013] (NCBI Entrez Gene Database, 26610)

Increased expression (348):
PCDHB13, CD1D, ZFP57, ISG20, PCDHB1, PKP1, ZNF468, KLRD1, MAP7D2, NCF2, ERN2, SLC25A48, APLN, ZNF805, OSBPL7, CORT, KCNJ8, BMP8B, CDH9, PROKR2, PTPRQ, GGT1, OR1F1, DDX60L, ZNF436,
CPED1, NKX3-1, AHNAK, ARHGDIG, KLHL32, NTRK2, FAM187B, LDHD, ZNF284, BTN3A1, STKLD1, CARD14, TCL1B, DPYD, MSC, MROH6, IFI6, S100A2, NPIPA1, NPIPA5, CRYGS, TMEM200C, BFSP1, DIO2, RASSF9,
VCX, HLA-DPA1, TMC1, LDHC, DERL3, LVRN, SPON2, CR2, ZNF324, ASB16, RSPO2, FBXO4, TGFB3, HYKK, BRINP2, ADGB, TRPV3, TRPV5, CYP1B1, PTGER3, ARRDC4, GLRA3, RAB21, RGPD6, RPS6KA4,
CUBN, ABCA2, PRH1-TAS2R14, SPACA9, EOLA1, EOLA2, RUBCNL, PHETA1, FYB1, ELAPOR1, PDE4C, RAG2, ROPN1B, AANAT, GPR34, MYH3, ZNF222, ELOVL2, STMN2, C16orf96, CARMIL3, CCDC163, KRABD3, COXFA4L3, SPMIP2,
TMEM278, DNAAF19, SAXO4, SMIM45, CTXND1, GREP1, H4C12, SPDYE12, TMEM272, UBE2L5, CFAP157, SLC49A3, CFAP100, CPLANE2, CASZ1, GRID1, COMMD3, BLNK, NPIPB11, ZNF862, CDKN2A, CCR3, GNPDA2, C1QTNF3, SCN7A,
TLR2, AKR1E2, ULBP1, IDO2, ACTA1, KCNG2, PRRG2, GAPDHS, LCA5, ABHD15, FAM131C, ABCC11, ZSCAN31, SDCBP2, FCMR, MAGIX, BHLHE41, MAP6D1, LMTK1, REP15, VSIG1, LAMA4, TRPA1, CLVS1, ZBTB22,
PYROXD2, SHC4, ARMC12, PCDHB12, PRDM1, PRSS55, CXCR2, ESYT3, LRRIQ3, RNASE11, ZNF624, FJX1, TDRD12, CDH15, PSKH2, TRIM55, C2CD4C, PCDHGA3, XG, LRRN3, RASGRP4, STAT5A, ZCCHC18, PRSS3, PHYHIP,
KLHL1, HSF5, CHRFAM7A, CMTM2, DOC2B, OR9Q1, DCAF12L2, CCDC7, ZNF365, NACAD, FRRS1L, PLSCR2, ARHGAP20, SRRM5, RHPN1, AVPI1, VILL, CST6, SIAH3, PLA1A, KIAA1210, NBPF20, NOTCH4, SLA, INMT,
MMAA, EXD1, ADCY10, CNRIP1, C10orf105, WNT4, GDPGP1, EOMES, ENO4, TMEM255A, SLC17A6, EIF4E1B, UPK1B, KCTD19, ART3, RAB27A, SFRP4, PCDHA13, DNASE1L1, KLK4, CHRNA6, LRRC15, LY96, RIPPLY2, GLB1L2,
FCRLB, DLX3, FUT2, TMEM185B, BCL2L11, BCL2L15, FLRT1, DCX, CFD, ANXA8, GGN, C2CD2L, SLC51B, CLCA2, GALNT9, CORIN, IRX5, GPRASP1, ZNF536, SHMT2, LKAAEAR1, POTEF, MAFF, WNT5B, RTN4RL1,
DNAJB7, TNS2, MSLN, CAMK2N2, PARP15, AZU1, KCNH2, DNAH1, KCNH6, REEP1, NCAM2, NOLC1, DNAH7, POTEJ, CD177, AOC3, SP100, POU3F2, PLGLB1, ACKR4, SGCG, ZNF823, MAPK11, DNAJC28, TMEM207,
PRSS53, CLCF1, PDGFRL, AQP1, FGF8, MTHFSD, TIMP4, GRM1, NRSN1, PAQR6, PPEF1, TMEM221, GLOD4, DHRS4L2, EIF2AK3, DSCAML1, RHOU, USP21, MEX3B, MOB3A, GPR37, RXRB, ERCC5, SURF2, HSPA12B,
ZNF799, TCL1A, NR4A1, PPP1R3B, FAM133B, PPM1D, NUCB1, LCOR, PDIA3, GNG10, BUB3, SNRNP48, CYBC1, SH3BGRL2, NT5C2, CKB, EFNA5, ENOPH1, AATF, SIRT5, PPP2R2A, RILPL2, AGMO, CA11, PMS2,
ALYREF, COPRS, RFFL, EDARADD, WDR83, CNPY4, ITM2B, PPP2R5A, OSTF1, TXNDC15, TNFRSF10A, DEPDC4, ZFHX2, BMPR1A, PITPNM2, CASP8, EPHX3, CMC1, SC5D, KRCC1, RTKN2, ETHE1, WDR18

Decreased expression (176):
SMYD3, ASB8, CHD1, SAP30L, ADM, CAPN1, FUCA2, MAF1, KLHDC7A, SNX18, ZNF701, AKT1S1, GSTM3, POFUT4, ACBD6, CAV1, TSHZ3, SHLD1, GTPBP1, RAB19, BMAL1, LRRC37A2, CRELD1, ZNF554, GLRA1,
FLT3, ZNF233, SOX10, KBTBD12, ZNF296, IL12RB2, MRM1, EFEMP2, HSP90AB1, SYDE1, DKK2, VIPR1, BMP1, TUFT1, SLC22A4, GNAZ, LEMD1, ZSCAN25, PHEX, CCDC30, ZNF763, NPY, PLAGL1, NCMAP, PLXNA2,
PRLR, PDGFRA, RPRM, LOC107985101, ANAPC5, MYORG, PLD6, THNSL1, ESS2, SLC29A4, CBX7, CC2D1B, KCTD16, NGF, SBSPON, RAB33A, ADRA2C, TNS1-AS1, CNR1, ADAM15, TMC5, NAT1, SLC2A4, TEX261, MATN1,
MGST2, INSC, BEST4, MYB, NXNL2, ZKSCAN4, PPM1J, NBPF9, DLEC1, TMCC2, SLC38A5, DCBLD1, BBS1, INPPL1, CCDC102A, ETFRF1, ZNF75A, ARHGEF2, ZBTB44, TMED5, PML, DOCK9, HDAC2, CMBL, SLC6A6,
RSRC2, RAB4A, NEK4, VPS39, ZNF587, NARS2, SIRAL2, FAM171B, LDLRAD4, GK, TCP10L, TUBB4A, MARCHF2, LNPK, CPNE7, MPC1, DHX9, DDX17, GCA, MPDU1, PTRH1, GOLGA4, ALG2, NEK6, CECR2,
CUX1, PATJ, IGDCC3, UBE2V2, TAF12, MARVELD3, KANK3, MAGEH1, ADGRG5, FAM162B, EHD1, TMEM167B, TRIM58, FRMD4B, MECP2, GALNT7, PDLIM4, CCDC167, HESX1, EIF3A, CCNH, KIF3A, GSS, ADPRS, FEN1,
ZNF580, CTIF, DEGS1, ST6GAL1, PPM1E, TAMM41, SLC25A3, ZCCHC2, STEAP2, SPC24, VAV3, CREG1, HNRNPD, TENM4, STEAP3, SYTL1, NOL6, MBD6, SLX4, CCZ1, RTN4R, SIRT3, ZC3H14, MIIP, PHACTR4,
GALNT11
